Organism: Homo sapiens
Source: Enrichr library LINCS L1000 Chem Pert Consensus Sigs
Set type: genes differentially expressed after treatment with a drug or compound
Resource: https://maayanlab.cloud/sigcom-lincs/#/Download

Up-regulated or higher (249):
POLR3K, KRT7, TGFBI, RBP1, GALNT7, CRABP1, LYZ, SCG2, STK26, FMO5, NDNF, CHGB, NLGN4X, THBS1, GNA11, CDCA4, HACD3, SMAD1, CADPS2, UCP2, CORO1C, HTATIP2, DSC2, TXNL1, MB,
FADS2, MRPS28, WTAP, PRKAR2B, FCER1A, SLC25A32, SMAD7, PDHX, STAP2, NEFH, ST6GALNAC5, TIMM13, SLC7A8, ICAM2, EEF1A2, HMBS, SERPINF1, PUS7, MNDA, SUV39H1, DEFA4, PANX1, CREB1, CCDC91, EIF3J,
PAK1, TMEM126B, PITX1, UBE3C, CASP3, CDV3, APIP, GAL, AASDHPPT, IFRD2, HLA-DPA1, KRT23, SLC39A8, CCNB2, CCT5, NGDN, ESRP1, SRGN, CBFB, DDX52, DNM1L, MRPL15, PRMT1, CA3, JPT1,
PLK1, TMEM70, ROBO1, PLEKHM1, HOXB6, ARAP2, ZFAND1, PKP2, ZFPM2, MGAT2, PFDN4, HBB, ZNF207, PSMD14, CTSZ, F3, CAPZA2, TDO2, PCNA, TIMM17A, PYGM, MS4A4A, G0S2, SLC35F2, PSD3,
KRT8, HLA-DQB1, CD163, TAGLN2, PPBP, SPAG16, BHLHE41, CD86, TRIM44, DLD, WT1, FCER1G, FERMT1, RBM3, ZWINT, IGFBP2, SNX5, ITGAE, MYO1D, ANXA3, EFR3A, RRP15, SPCS3, TGFBRAP1, DKK3,
PTPN13, RUNX3, RGS10, SRPK2, MICU2, ETS2, ST6GALNAC2, ARPP19, POLE2, PLEK, CYTL1, OXA1L, FCN1, HES1, MRPS12, HS3ST1, EPHA4, DLK1, ACOT9, MPZL2, WDR7, EPHB2, CKAP2, TXNDC9, MAPKAPK2,
CMC2, SPRR1B, RALA, FIS1, BEX4, SFPQ, RNASE6, APOBEC3B, ZC3H13, RAB38, KRT19, BCL2A1, C1QB, AUTS2, NMU, ZNHIT3, GATA2, ATF1, RRS1, SRI, NARS2, MAPK13, SMC1A, TFPI2, MRPL12,
KLF10, TFRC, GALNT3, HSPA8, SRC, CEP57, RNF6, ST14, TBXA2R, ARHGDIB, C1QA, ZCCHC2, SFTPB, KPNA3, CHN2, MSL1, CANT1, SLC37A1, RBM7, SCG5, TMPRSS4, LAPTM5, MLLT11, ARMCX2, G3BP1,
PRKACB, NYNRIN, IGFBP1, SLC22A3, PLEKHB1, PSTPIP2, SLC7A1, CDC20, CYBB, CDS1, ASCC3, CCR1, LIN7C, HBD, STUB1, GNAI1, NR4A2, CEACAM6, MAGEA6, S100A8, TMC6, MAGEA12, HOPX, CLNS1A, ZNF331,
BASP1, NEK2, TNS3, MECOM, CD52, SLC17A6, MUC16, PLCB4, RPF1, KCNK1, PTPRE, RFTN1, CDC42EP4, PON3, IMPDH2, RAD51C, GNAS, TIMM9, RNASE1, SH2B3, CKMT2, MAGEA3, MAPK6, MRPS35

Down-regulated or lower (248):
ACTG2 ADAMTS5 ADD3 ADIRF AGTR1 AHNAK AK4 AKR1B10 AKR1C1 AKR1C2 AKR1C3 AKR7A2 AKR7A3 ALDH1A1 ALDH3A2 ALDOB ANPEP APOE AQP3 ARG2 ARID5B ASPN ATP8B1 AZGP1 BCHE
BHMT BIRC3 BPHL BRD2 CA12 CA9 CARHSP1 CASP10 CAST CCL20 CCN1 CD34 CDKN1A CES1 CHRDL1 CIAO3 CILP CLDND1 CLEC3B CLK4 CLU COG7 COL14A1 COL15A1 COL1A2
COL21A1 COMP COPA COXFA4L2 CPM CRIP1 CRYAB CSGALNACT1 CSRP2 CX3CL1 CXCL12 CXCL5 CYB5R3 DAXX DCK DDX3Y DEFB1 DIP2C DNAJB1 DUSP1 DYRK3 EFHD1 EGR1 EIF1AY ENPEP
EPHA3 EPHX1 ERAP2 ESM1 F2RL1 FAM171A1 FBLN1 FBLN2 FGF13 FGFR1 FLG FN1 FXYD2 FYB1 G6PD GADD45B GASK1B GDI1 GIMAP4 GPM6B GSTM3 HAL HAUS2 HERC5 HLA-B
HLA-C HLA-E HLA-F HMOX1 HSPA4L HSPG2 IFI44L IFI6 IFNGR1 IGF1 IGFBP5 IL10RB IL1R1 ISG15 ITIH5 ITM2C JAG1 JAM3 KDM5D KRT14 KRT5 KYNU LCN2 LITAF MAGT1
MAL MAMLD1 MAP4K4 MAP7 MBOAT7 MID1 MSMB MSX1 MT1M MXI1 MYH11 MYLK NAAA NBPF10 NDRG1 NNMT NOTCH1 NOTCH2 NOTCH2NLA NPR3 NPRL2 NQO2 NR3C1 NRN1 NUCB1
ORM1 OSBPL9 OSER1 P4HA1 PAPSS1 PBLD PCDH9 PCSK5 PCYOX1 PDGFD PDZD8 PDZK1IP1 PELI1 PENK PGAM1 PGD PI3 PLPP1 PLPP3 PLSCR4 PODXL PPP1R3C PPP2R5E PRPF4 PSAT1
PSIP1 PSMB9 PTGER3 PTGES PTK2 PTX3 RAB11FIP1 RAB14 RBPJ RCBTB2 REG1A RHOB RIOK3 RNF167 RNH1 RPS4Y1 S100A10 S100A7 SAT1 SCRG1 SDC2 SERPINA5 SLC1A1 SLC26A2 SLC6A8
SLURP1 SNAPC3 SOD2 SORBS2 SPATS2L SPP1 STC1 STC2 STOM TAGLN TBC1D8 TCF7 TCN1 TFPI TGFBR2 TIMP3 TKTL1 TLR4 TMBIM6 TMED9 TMEM100 TMEM131L TMEM47 TMSB15A TNFSF10
TNIP1 TNS1 TPPP3 TRAPPC3 TRIM16 TRIOBP TSC22D3 TTC28 TUBB2A TXNIP UBB UBR4 UGDH USP18 VAT1 VNN1 WDTC1 WIPI2 WWTR1 YBX3 YPEL1 ZNF160 ZNF423

Set: Flumazenil
